# PPIB

Organism: Homo sapiens
Source: Harmonizome dataset LINCS L1000 CMAP CRISPR Knockout Consensus Signatures
Set type: gene perturbation
Association: gene-gene associations by differential expression of gene A following perturbation of gene B
Measurement: gene expression by L1000 assay

peptidylprolyl isomerase B (cyclophilin B). The protein encoded by this gene is a cyclosporine-binding protein and is mainly located within the endoplasmic reticulum. It is associated with the secretory pathway and released in biological fluids. This protein can bind to cells derived from T- and B-lymphocytes, and may regulate cyclosporine A-mediated immunosuppression. Variants have been identified in this protein that give rise to recessive forms of osteogenesis imperfecta. [provided by RefSeq, Oct 2009] (NCBI Entrez Gene Database, 5479)

Increased expression (250):
PCNA, TGFBR2, NUP85, ABCC5, YME1L1, NFATC3, BEX1, SRSF1, EXOC5, MS4A3, CITED2, MPO, LMAN1, SCAMP1, TFDP1, KDM3A, FBXO11, CSNK1A1, PIGP, IVNS1ABP, CRABP2, ASCL1, SELENOP, PCP4, GTF2I,
PTCH1, PPP1R13B, TTC3, PNN, WT1, RAD23B, CTSC, ATP1A1, BEX3, RGCC, PCLAF, ANXA3, TYMS, EML4, TARBP1, H2AZ1, ME2, GSE1, MARCKSL1, PRG2, PSMA3, NEAT1, TMEM230, GPHN, CCNB1,
SMAD5, CHIT1, CDKN3, ZBTB1, LTA4H, E2F2, SUMO3, GDI2, WASF1, INHBB, ELAVL1, IDE, CAPRIN1, CCL14, SNRPB, ANXA6, NETO2, PAN2, NUDT21, NCK1, PRNP, ATP5F1C, ZMYND11, ITPR1, CLC,
MLLT10, SCNN1A, TESC, NPM1, SRSF7, KIF14, CTSV, SPTSSA, ETV1, ARG1, RAP2A, PAWR, GNA13, SFTPA2, UBE2G2, IDI1, ECHDC2, TSPAN5, STON1, ELOVL4, BNC2, ACAA2, SLC39A6, WAC, ELK4,
HMGB3, PTGER3, CGGBP1, RGS5, TWSG1, U2AF1, PURA, COLEC12, HACD3, MTHFD1, TIMM9, CEACAM8, CST1, FUBP1, DHFR, PLS3, ENC1, SETD5, USP34, VPS13A, HNRNPF, MECOM, PCGF2, XPO7, SPART,
RCHY1, CTSG, ANKHD1, SLC6A14, MMP12, HSPD1, VANGL1, RBL2, UTRN, RAD51C, LONP2, EXPH5, ACAT2, SGPP1, TPBG, CANX, IMPA2, ATP5PD, NNT, PAICS, UBE2S, SRSF10, GINS1, B3GNT2, ZNF43,
SIAH2, EPAS1, TCN1, STUB1, ABHD17B, PROSER1, GNAQ, EPHA4, ENSA, HMGB2, EAPP, GABPA, ZNF586, SLC16A1, CRABP1, CAPZB, HSPA14, UBL3, HMGN1, MPPED2, MRPL42, PALS1, SFTPB, ITGA6, RBBP4,
PAXBP1, NVL, NBPF10, TUBB2A, CLEC11A, TLE2, RPRD1A, HAL, SNX5, PPP4R3A, FBXO5, C7, NMD3, CMTM6, EPCAM, MMP9, ZBED4, TAF9B, ALDH3A2, ADGRL2, SEPHS1, HMGB1, ESD, CDH11, ENDOD1,
ID1, PTTG1, AHNAK2, PUM2, MAN1A2, AP1S1, CD164, SPIN1, MCM3AP, ADORA2B, DUT, METTL3, DMAC2L, RORA, PER1, DEFA4, ACTG2, NKTR, RAB23, BPI, MFHAS1, IKZF5, GNAI3, SERPINB4, IMPDH2,
CCNL2, PILRB, EIF1AY, SRRM2, GINS2, ALDH6A1, GCH1, LCE2B, CAVIN2, PRPF18, DAZAP2, AOC1, GLRX5, PFDN4, DENND1B, RPL36AL, NME4, LDB2, ARL4A, PAQR6, ASXL2, LXN, TGIF2, SCAF4, KLHL23

Decreased expression (250):
AQP3, KRT14, MAMLD1, COQ8A, PPP1R3C, C3, JCHAIN, CFB, CASP10, CARMIL1, AGT, ISG20, DLK1, IL1B, PROM1, SERPINE2, CLU, LCN2, MMP7, CX3CR1, ELN, CYP1B1, APOD, KRT7, ALOX5,
DSP, TGFBI, PLA2G2A, C1S, UGDH, IKZF1, SPOCK1, NRCAM, SLPI, NT5E, KRT19, BICC1, MYBPC1, STAP2, PTGES, BHLHE41, PERP, PDE4DIP, SYNM, C1R, GNG11, CSTA, IGFBP6, GPRC5A, S100A8,
PIP, ECM1, POLR2D, NKX3-1, MB, ELK3, COL14A1, COX7A1, FEZ1, CRYAB, LUM, CSGALNACT1, AKR1C3, PENK, ADAM12, KRT17, FRZB, LPAR6, IL6, EIF5A, RTN1, CXCL8, TGFA, SLN, CKAP4,
AXL, NIBAN1, CKM, GREM1, IL1RN, SERPINA3, MT1F, TNFSF10, SDC1, MYL1, SLC1A1, MT1M, ITM2C, FN1, DUSP5, MMP3, CCL20, TPPP3, CHST15, ANPEP, S100A9, SCRG1, DDX42, FABP7, IFI6,
FGFR3, TPD52L1, IL1A, RAB29, CXCL5, TNFAIP6, SSPN, MAGEB2, EMP3, INHBA, CFH, IL13RA2, PDGFRA, CSRP2, CASP2, CD74, SCGB1D2, NNMT, ADAMTS1, RSAD2, SOD2, LYZ, LGALS3, RND3, LIMCH1,
DCN, IFIT2, MT1X, CXCR4, TGM2, S100A7, FKBP11, FST, BIN1, SOX9, H2AC6, SNX10, AZGP1, DKK1, GPRC5B, TNIP1, THBS1, G0S2, TBX3, TNFAIP8, CRYM, SIRPA, TAX1BP3, NAT1, CYB5R2,
EEF1A2, TPM2, AK1, TRIM38, PLAAT4, KRT5, RHOD, RIPOR2, AKAP12, UGT2B28, DAB2, MDK, EPHA3, ICAM2, ST18, LIMK2, MAGEA3, WWC1, GPX1, GMPR, MAPK13, MYL2, KLHL41, MXRA7, ARHGEF40,
SECTM1, LRRN3, MYB, AMIGO2, VSNL1, ISLR, RAMP1, TNNC2, HSPB7, PI3, LMCD1, ZNF365, RRAD, ACSL3, FADS3, IL7R, KANK1, PBXIP1, ITGAV, F3, IL6R, STAT4, GZMB, PAK6, CIAO3,
H2BC12, COL15A1, TNNI2, ADGRG6, ENAH, GDF15, KRT13, CHMP4A, ALCAM, DIPK1A, SERPINB9, LACTB2, KLF2, DKK3, CDCP1, SERPINB1, CD9, MFAP3L, GPX2, ZNF185, FABP6, SERPINB2, NUPR1, LDLRAD4, PRUNE2,
MYL11, SCUBE2, CH25H, SLC2A6, INPP4B, ATP2A3, ATP6V0E2, MN1, SORBS2, DEPTOR, PARP12, MAOB, FBLN5, CD38, FTH1, RAB8A, DEPP1, SEMA3C, TUBA4A, GPC3, SELPLG, FUCA1, CEMIP, GLUD1, IKBKE

Link: https://ncbi.nlm.nih.gov/gene/5479
